Organism: Homo sapiens
Source: BioGRID ORCS
Library: Human Improved Genome-wide Knockout CRISPR Library (CRISPRn, knockout, Cas9)
Format: Pool, negative selection
Genes scored: 17997
Analysis: MaGeCK
Hit criterion: Score.3 (FDR) < 0.05
Study: Chai AWY (2020), PMID 32990596

Hits (1028):
CENPM, CTDP1, PRPF19, PSMB5, FAU, GPN2, PUF60, ATP6V0C, RMP24, PSMB4, CRCP, SNU13, PSMG4, RPL13, SRP19, SMG6, RPA3, DTL, SF3B3, AARS1, SF3B5, ORC6, PSMA6, RPL3, DKC1,
LSM7, SNRPD3, SRSF2, CPSF3, CFAP298, SF3B4, RBM14, RPS23, LSM4, BIRC5, COPB2, TTC27, SEC13, ARMC7, AURKB, POP5, UBL5, SF3B6, RPS19, POLR2A, NRF1, MCM3AP, DHDDS, RACK1, PHB2,
TXNL4A, SBDS, VPS25, NAPA, SNRNP25, RPS20, EIF3D, UBE2I, POLD1, MAK16, BRF1, RPS8, DDX20, PSMB3, POLR2F, ARL2, CNOT3, NXT1, SNRPD1, NAA50, INTS11, ERH, RPL23, EFTUD2, VCP,
IARS1, USP39, POLR1F, BUB3, CKAP5, TSR2, PLK1, DIMT1, RAN, CDK1, RUVBL2, POLA2, U2AF1, DUT, ALG2, PSMC4, EIF4A3, LSM2, RPP25L, GSPT1, MAD2L1, YJU2, SMU1, HSPA9, NCBP2,
PRIM1, PSMA2, SACM1L, SF1, DBR1, TBCD, POLR1H, TSLIG1, ESPL1, IMP3, HNRNPL, NARS1, CDC7, PCID2, CSE1L, HNRNPK, PSMB2, PRPF31, EIF3A, NAT10, CHMP2A, GPN1, POLR2C, PPWD1, SPOUT1,
RPS12, SARS1, WEE1, TONSL, YRDC, PRELID3B, UFD1, GPKOW, RPA1, BUD23, IGBP1, PSMC3, GINS4, EIF3I, SNRPF, ZWINT, WDR18, MCM5, DNAJA3, TUT1, XAB2, DCTN4, RPL18, TRNT1, SYMPK,
POLR2B, AP2S1, WDR33, FBXW7, CPSF1, CDC23, MCM2, YARS1, NCAPG2, EXOSC3, UXT, COPB1, PSMA7, NOP58, INTS9, RACGAP1, EIF3B, DDX47, TRIM37, DDX54, RBBP6, POLR2L, PRPF38A, NLE1, RBMX,
PLRG1, MAX, SNW1, AMBRA1, CDT1, DCTN3, TRAPPC3, XRN1, KIF23, RPL18A, RPL36, NUDT21, VPS28, THOC2, SNRPB, POLR2H, SUPT5H, FNTB, RPL8, CLP1, GAK, VPS18, PRKRA, RBBP4, FARSB,
ATP6V1A, ECD, TRAPPC1, TICRR, MED11, DYNLRB1, SNUPN, MARS1, ARPC4, DNM2, SPC24, SRSF11, UBE2M, RPL28, PPP4C, TPT1, POLR2E, EEF2, LONP1, COPS5, POLR2G, ARCN1, PHAX, RAD51, TBCB,
NCAPG, RFC5, PRMT5, RRM1, ADAR, TELO2, TP53RK, TRMT112, BYSL, AQR, WDR77, PSMD6, DAD1, UBTF, POLR2I, SAE1, RPL27A, SF3A3, RPN2, ATP6V0D1, NSL1, POP4, VARS1, GTF2E1, EIF2B4,
SNRNP70, PAM16, SUPT16H, ELAC2, UBA1, SNAPC3, SEC61A1, MYBL2, SRSF7, GTPBP4, CSNK1A1, RANGAP1, PGD, TOP3A, EPRS1, YKT6, CCNA2, TANGO6, RPLP1, GEMIN6, PAFAH1B1, RRS1, PPIL2, RRP9, COPS6,
DDX49, RPS9, TIMM10, GINS3, MASTL, SOD1, RPL37A, RABGGTB, DYNC1I2, RNGTT, ALG1, XRCC5, PPAN, RRM2, PMPCA, RPL10A, PCBP1, KARS1, AAMP, TUBGCP6, RPP38, WDR75, CDC45, TUBGCP4, MRPL34,
CCT3, RPL19, EIF2S3, LSM5, CENPW, VMA22, GTF3A, CDC16, GEMIN4, SRBD1, CARS1, RSL1D1, RNF217, HCFC1, PPP1R11, DHX8, POLR3A, NPAT, AATF, PRELID1, CDK11A, HUWE1, LTO1, DNAAF10, SSU72,
TAF6, SMG5, ATP6V1B2, CDC20, HMGCR, BOP1, GUK1, DHX36, PDCD7, ZPR1, CTC1, SS18L2, EIF3J, EFL1, ALG14, SRP54, UBA52, ATP5F1A, POLR2D, MEPCE, ANAPC1, ABCE1, PPP1R10, PMF1, GINS1,
ALG13, EIF3F, MED22, BCAS2, LUC7L3, INO80, SNRPA1, GMPPB, POLR3B, WNK1, ZNHIT2, H2BC4, TUBGCP5, ATP6V1E1, MCRS1, TSR1, POLR1E, ISCU, RCC1, UTP11, TAF1C, RPL11, RPAP1, HSCB, PAF1,
ANAPC4, PPIL4, TIMM13, FDX2, CCNK, ANKLE2, DDX56, PAK1IP1, NDOR1, NCBP1, CDC27, DCTN5, DDOST, PHB1, NOL6, NUP133, MCM7, ALDOA, CMPK1, EIF6, LETM1, PPP2CA, XRCC6, TOPBP1, ARIH1,
IMP4, TRAPPC8, MED20, ELL, NOP16, DTYMK, COPA, SHQ1, CHAF1B, WDR3, TOP1, SDE2, GTF2H3, RNMT, RHEB, PSMB7, SNAPC2, HTATSF1, DYNC1H1, PCNA, DHX9, H2AC17, PPP1R8, RPS21, SLC4A7,
DDX41, PRPF8, SNAPC1, MYC, RPS16, PCYT1A, TUBB4B, POLD2, GGPS1, ABCB7, ERCC3, GRWD1, IPO11, AKIRIN2, ZRSR2, CDC123, ISY1, PRPF6, EDF1, RPL13A, CDC37, POLR1B, VPS4A, SNRNP27, POLR2M,
USB1, PWP2, SPICE1, MED14, THG1L, PKMYT1, ELP6, PSMA5, RPS3, CHCHD4, FARSA, GTF2E2, KIN, DDB1, CARNMT1, RBX1, ATP6AP1, UTP6, SDAD1, RRP1, H2BC9, MTREX, PDCD11, WDR82, URB1,
SF3A2, DHX16, PLK4, ATP6AP2, GNL2, KIF11, POLR3E, SRSF3, PFDN2, MAT2A, CTCF, SDHC, DHX15, NDE1, GTF2B, UBE3D, GEMIN8, METTL16, SPC25, RPS7, CRNKL1, CXXC1, LAS1L, CHAF1A, EIF2B3,
MYBBP1A, MFAP1, POLR3C, MED26, SNRNP35, SLC7A6OS, ELOB, SKP1, NIP7, NAA20, EXOSC4, NVL, SARS2, OSGEP, SNRPD2, RRN3, PPP1R12A, ERCC2, DCP2, PRMT1, PSMC2, PPA2, CDK9, SCYL1, RBM33,
AIFM1, TNPO3, POP1, TRIAP1, PSMD3, TUBA1B, CLASRP, SMC1A, IRF2, ATR, HAUS4, LYRM4, SART3, NHP2, RPL27, INTS4, SLC39A7, MDN1, CEP192, DDX27, POLR1C, PSMA3, UBE2S, PMPCB, CIAO2B,
NACA, MAD2L2, INCENP, RPLP2, ATP5F1D, BUB1B, RNF113A, CCT8, STX4, NUCLEOLIN, TPR, SPDL1, PTP4A1, PNPT1, WARS1, NIFK, NBAS, STX18, HAUS1, KAT8, ATP6V0E1, DDX10, CHEK1, PSMD14, CTR9,
RPL15, VHL, USP37, RAE1, PES1, BRF2, NUF2, COPZ1, STEEP1, PMF1-BGLAP, FXN, TTC1, SRSF10, BCL2L1, GRB2, EIF1, MED6, RCL1, EIF2S1, CENPN, SAP30BP, NUP93, KRR1, SMG7, ATP5F1B,
TAF1B, RPP21, DHX37, SRP68, MCM6, SPRTN, SNF8, EBNA1BP2, RPS11, PSMD4, RAC1, RBM22, NUBP2, VMA21, GCNT2, HEATR1, GINS2, RPL4, HJURP, U2AF2, WDR12, CDIPT, CCNL1, HARS1, NUP62,
CLNS1A, PCBP2, SPCS3, NOL10, NELFCD, UBE2D3, RPF1, GTF2A2, ACTR10, CSTF3, PSMA4, COPG1, MED28, EXOSC2, CLSPN, OIP5, CENPA, PPP1CB, WDR70, DGCR8, AP2M1, ELP4, ARF1, MED31, PABPC1,
RMP64, CIAO1, WDR43, UPF2, PNN, SLC39A10, STN1, SUGP1, EIF5A, UTP4, PSMD13, HYPK, PSMD7, NUDC, RIOK2, PPP1R2, AFG3L2, ING3, PGGT1B, PTPN23, PSMG2, TRPM7, ELP1, NFS1, NUP85,
ISG20L2, HIKESHI, RAD51C, COG3, COPS8, PFDN5, CEP295, ATP1A1, HINFP, ARF4, SNAPC4, AFG2B, EXOC3, CEP44, POLR1G, FBXO5, TMED10, CPSF6, GTF2H4, LCE2A, SLC25A38, CIT, RUMY4, EXOSC8, VMA12,
SLC35B1, PCF11, CINP, EGFR, UPF1, RPL24, ANAPC10, KANSL2, WDR7, RARS1, KLF5, ETF1, UBAP1, POLD3, DBF4, SUPT6H, CPSF2, MCM3, MED30, EIF2B5, ABCF1, TAF1, PSMG3, THAP1, ACTR1A,
UBE2L3, PTPN11, OGT, PFDN1, ATP6V1G1, ABT1, PRPF40A, DNLZ, FASN, CIAPIN1, RBBP5, RRP15, ILF3, STAG2, MMS19, H2BC3, ATL2, CENPC, TPRKB, RPS14, RPP14, WDHD1, ACTR2, AFG2A, DDA1,
CAND1, PAXBP1, POLR3K, FDXR, ZNF407, TOMM22, SRPRA, MED27, CCDC51, IPO13, GATB, EXOSC6, ANAPC2, HMGCS1, UBE2C, UTP20, VPS4B, RPL14, MED4, SBNO1, RINT1, DARS1, DNAJC17, TOE1, EIF2B2,
MRPL41, PSMA1, NOL9, PRR13, PRPF38B, TIMM29, RPF2, PPP1R7, CCT2, DDX18, EIF4E, DPAGT1, CENPL, ZNF830, TUBA1C, GFER, UTP18, COG1, ZC3H18, STRAP, XYLT2, HSPA8, KRTAP5-10, GNL3, PRPF4,
CNOT2, EXOC1, BCS1L, URI1, THOC3, NOP56, CMTR1, PSMG1, RPE, PREB, NFYC, LSM11, HAUS5, ELP3, YAE1, HNRNPM, GBF1, PDPK1, TCOF1, TAMM41, PYROXD1, PIGY, MED9, SRP72, GEMIN5,
NUBP1, CENPP, TRIM28, CNOT4, RPS15, NHLRC2, TSG101, FAM32A, SYF2, MCM4, GTF3C1, RFC4, LARS1, SRRM1, RTCB, METAP1, TRAPPC11, EIF4A1, PSMD2, HNRNPU, NFKBIA, SNAP23, PPP2R2A, GPN3, KRTAP4-11,
ZC3H8, SNRNP200, CIAO3, TUBG1, TUBGCP2, GRPEL1, NRDE2, NDUFC2, GTF3C2, GTF3C4, TUBGCP3, TAF7, GARS1, PSMB6, ATOX1, RPS5, POLA1, DDX51, RUVBL1, ANLN, DDX52, RPA2, E4F1, MIS18A, GTF2F1,
FNTA, CRKL, DHPS, NOL7, EXOSC9, NEDD8, ZFR, PSMD1, IST1, POLE, NUP50, SNRNP40, LSG1, HAUS7, CTPS1, DDX5, TPX2, ZNF37A, RPS19BP1, PTGER4, NUP205, DNAJC9, TRAPPC5, RPL36A, CENPK,
SSBP1, SMARCB1, SMARCE1, TRRAP, POM121C, RRP12, DUS1L, ERI1, PRP4K, EFR3A, PSMC6, CHMP1A, PRPF18, DDX59, QARS1, PPA1, CDC5L, TFRC, RBM17, WAPL, YPEL3, NAPG, RPS2, NRBP1, LIMS3,
NDUFAB1, BARD1, HNRNPR, TUBB, CDC40, POLRMT, VANGL2, H2BC8, CCT7, MED21, NFE2L2, JUNB, TOP2A, ZNHIT6, LTV1, ANAPC5, EEF1B2, EIF3G, CHMP3, BTAF1, MARS2, TADA2B, ATRIP, ZBTB17, FOLR1,
THOC1, HDAC3, RPS15A, NCAPH, PIK3R4, MED17, OTUD5, PPP2R1A, MRPS12, COX6B1, RPSA, HAUS6, BRD4, AMBN, SLC25A3, PHF5A, RPLP0, TEN1, AHCYL1, SAMM50, POTEJ, SMC4, PABPN1, U2SURP, RNF20,
VPS37A, FOSL1, MAD1L1, TBL1XR1, SF3A1, IDI1, BNIP1, MCPH1, MBD3, NUDCD3, COPS2, RPL7A, SMAD4, LIN37, SMC2, B4GALT7, KNL1, NOL12, RFC2, CD151, MED29, PDCD6IP, CCT6A, ATP6V1D, CSTF2,
UFC1, ERBB2, ATP5PB, SAP18, ATP5PO, TFIP11, ARHGEF7, FSAF1, CENPO, NPM1, KDM8, CEBPZ, ESS2, SSX4, NUS1, RPS13, EIF2S2, LSM3, RPS6, NUP160, SNRPB2, IFITM3, TERF1, RPL17, RPL31,
ALG1L1P, H2BC15, RPS28

Screen: Cell-essential genes in HO-1-u-1
Authors screened for genes whose KO resulted in decreased fitness in this oral squamous carcinoma cell line
Cells: HO-1-u-1 (Oral Squamous Cell Carcinoma Cell Line)
Setup: Timecourse, 18 Days
Phenotype: cell proliferation
